Organism: Homo sapiens
Source: Harmonizome dataset DeepCoverMOA Drug Mechanisms of Action
Set type: drug perturbation
Association: gene-small molecule associations by differential expression of gene following small molecule perturbation
Measurement: protein expression by mass spectrometry

High expression (98):
- JAK3 (Janus kinase 3)
- ABHD2 (abhydrolase domain containing 2, acylglycerol lipase)
- SPIN4 (spindlin family member 4)
- APOB (apolipoprotein B)
- KMT2B (lysine methyltransferase 2B)
- HMGCR (3-hydroxy-3-methylglutaryl-CoA reductase)
- FDFT1 (farnesyl-diphosphate farnesyltransferase 1)
- LRP1 (LDL receptor related protein 1)
- PAQR7 (progestin and adipoQ receptor family member 7)
- TSPAN3 (tetraspanin 3)
- PRELID1 (PRELI domain containing 1)
- FAM219B (family with sequence similarity 219 member B)
- CD63 (CD63 molecule)
- PRELID3B (PRELI domain containing 3B)
- MLH3 (mutL homolog 3)
- ELOVL6 (ELOVL fatty acid elongase 6)
- F10 (coagulation factor X)
- FGFBP1 (fibroblast growth factor binding protein 1)
- FGB (fibrinogen beta chain)
- XRCC5 (X-ray repair cross complementing 5)
- C7 (complement C7)
- CYP51A1 (cytochrome P450 family 51 subfamily A member 1)
- ZNF623 (zinc finger protein 623)
- SQLE (squalene epoxidase)
- PAH (phenylalanine hydroxylase)
- SLC49A4 (solute carrier family 49 member 4)
- MCL1 (MCL1 apoptosis regulator, BCL2 family member)
- NDUFA11 (NADH:ubiquinone oxidoreductase subunit A11)
- ACTN3 (actinin alpha 3)
- C4BPA (complement component 4 binding protein alpha)
- C6orf47 (chromosome 6 open reading frame 47)
- MERTK (MER proto-oncogene, tyrosine kinase)
- ARG2 (arginase 2)
- HMGCS1 (3-hydroxy-3-methylglutaryl-CoA synthase 1)
- NIBAN1 (niban apoptosis regulator 1)
- LPIN1 (lipin 1)
- FAM221A (family with sequence similarity 221 member A)
- TPM4 (tropomyosin 4)
- SUCO (SUN domain containing ossification factor)
- GAS6 (growth arrest specific 6)
- TACSTD2 (tumor associated calcium signal transducer 2)
- STARD4 (StAR related lipid transfer domain containing 4)
- TTN (titin)
- PWWP3B (PWWP domain containing 3B)
- MVK (mevalonate kinase)
- PTTG1IP (PTTG1 interacting protein)
- TNFAIP3 (TNF alpha induced protein 3)
- FLNA (filamin A)
- PTPN21 (protein tyrosine phosphatase non-receptor type 21)
- SREBF1 (sterol regulatory element binding transcription factor 1)
- AMOTL1 (angiomotin like 1)
- ONECUT3 (one cut homeobox 3)
- NPHP1 (nephrocystin 1)
- NAV3 (neuron navigator 3)
- MSMO1 (methylsterol monooxygenase 1)
- NEU1 (neuraminidase 1)
- LDLR (low density lipoprotein receptor)
- RPL26 (ribosomal protein L26)
- COX5A (cytochrome c oxidase subunit 5A)
- ABHD4 (abhydrolase domain containing 4, N-acyl phospholipase B)
- DES (desmin)
- C1orf52 (chromosome 1 open reading frame 52)
- ENO1 (enolase 1)
- CORO2B (coronin 2B)
- GRAMD4 (GRAM domain containing 4)
- ENSA (endosulfine alpha)
- BORCS5 (BLOC-1 related complex subunit 5)
- TIMM13 (translocase of inner mitochondrial membrane 13)
- ECM1 (extracellular matrix protein 1)
- TAF10 (TATA-box binding protein associated factor 10)
- NR1D2 (nuclear receptor subfamily 1 group D member 2)
- GGT2P (gamma-glutamyltransferase 2, pseudogene)
- ZNF397 (zinc finger protein 397)
- CHCHD2P9 (coiled-coil-helix-coiled-coil-helix domain containing 2 pseudogene 9)
- FOSL1 (FOS like 1, AP-1 transcription factor subunit)
- GJB3 (gap junction protein beta 3)
- NT5E (5'-nucleotidase ecto)
- DERPC (DERPC proline and glycine rich nuclear protein)
- GAS2L1 (growth arrest specific 2 like 1)
- LARP6 (La ribonucleoprotein 6, translational regulator)
- ABHD3 (abhydrolase domain containing 3, phospholipase)
- TNFRSF6B (TNF receptor superfamily member 6b)
- HSP90AA4P (heat shock protein 90 alpha family class A member 4, pseudogene)
- TIMM22 (translocase of inner mitochondrial membrane 22)
- APOE (apolipoprotein E)
- ACSS2 (acyl-CoA synthetase short chain family member 2)
- SLFN5 (schlafen family member 5)
- ADCY10 (adenylate cyclase 10)
- MPV17L2 (MPV17 mitochondrial inner membrane protein like 2)
- MSRB2 (methionine sulfoxide reductase B2)
- MLXIPL (MLX interacting protein like)
- HPCAL1 (hippocalcin like 1)
- BLZF1 (basic leucine zipper nuclear factor 1)
- PES1 (pescadillo ribosomal biogenesis factor 1)
- HMOX1 (heme oxygenase 1)
- H1-0 (H1.0 linker histone)
- LAMC2 (laminin subunit gamma 2)
- LIMCH1 (LIM and calponin homology domains 1)

Low expression (100):
- LMOD1 (leiomodin 1)
- SLC35F3 (solute carrier family 35 member F3)
- TMEM67 (transmembrane protein 67)
- LYRM1 (LYR motif containing 1)
- COA5 (cytochrome c oxidase assembly factor 5)
- ELF3 (E74 like ETS transcription factor 3)
- SLC29A2 (solute carrier family 29 member 2)
- PPTC7 (protein phosphatase targeting COQ7)
- HIF1A (hypoxia inducible factor 1 subunit alpha)
- GREB1 (growth regulating estrogen receptor binding 1)
- SIAH1 (siah E3 ubiquitin protein ligase 1)
- TMLHE (trimethyllysine hydroxylase, epsilon)
- RNF220 (ring finger protein 220)
- PLSCR1 (phospholipid scramblase 1)
- N4BP2L2 (NEDD4 binding protein 2 like 2)
- WDR90 (WD repeat domain 90)
- DHRS3 (dehydrogenase/reductase 3)
- ZNF33A (zinc finger protein 33A)
- ZFP64 (ZFP64 zinc finger protein)
- CFAP58 (cilia and flagella associated protein 58)
- SDHAF3 (succinate dehydrogenase complex assembly factor 3)
- RSAD1 (radical S-adenosyl methionine domain containing 1)
- ZNF566 (zinc finger protein 566)
- RPUSD1 (RNA pseudouridine synthase domain containing 1)
- MRFAP1 (Morf4 family associated protein 1)
- VSIR (V-set immunoregulatory receptor)
- ZNF268 (zinc finger protein 268)
- NFKBIE (NFKB inhibitor epsilon)
- FBXL4 (F-box and leucine rich repeat protein 4)
- RUBCN (rubicon autophagy regulator)
- ZNF496 (zinc finger protein 496)
- AKR1C3 (aldo-keto reductase family 1 member C3)
- KDM3A (lysine demethylase 3A)
- TOR4A (torsin family 4 member A)
- RNF26 (ring finger protein 26)
- TYMS (thymidylate synthetase)
- ARHGEF39 (Rho guanine nucleotide exchange factor 39)
- EFCAB14 (EF-hand calcium binding domain 14)
- SLC10A4 (solute carrier family 10 member 4)
- MTFR2 (mitochondrial fission regulator 2)
- MTRF1L (mitochondrial translation release factor 1 like)
- WDR25 (WD repeat domain 25)
- HOXB4 (homeobox B4)
- VKORC1L1 (vitamin K epoxide reductase complex subunit 1L1)
- MTFMT (mitochondrial methionyl-tRNA formyltransferase)
- NAAA (N-acylethanolamine acid amidase)
- TSPAN31 (tetraspanin 31)
- PCLAF (PCNA clamp associated factor)
- SYTL3 (synaptotagmin like 3)
- SPPL2B (signal peptide peptidase like 2B)
- PSMB10 (proteasome 20S subunit beta 10)
- KLHL2 (kelch like family member 2)
- KDM4B (lysine demethylase 4B)
- ZDHHC2 (zDHHC palmitoyltransferase 2)
- ALKBH1 (alkB homolog 1, histone H2A dioxygenase)
- SNAP47 (synaptosome associated protein 47)
- GINS2 (GINS complex subunit 2)
- TTYH3 (tweety family member 3)
- ASAH1 (N-acylsphingosine amidohydrolase 1)
- MSL3B (MSL complex subunit 3B)
- ACAD10 (acyl-CoA dehydrogenase family member 10)
- CHST7 (carbohydrate sulfotransferase 7)
- FCHSD1 (FCH and double SH3 domains 1)
- NET1 (neuroepithelial cell transforming 1)
- PUSL1 (pseudouridine synthase like 1)
- DMAC2L (distal membrane arm assembly component 2 like)
- CLN5 (CLN5 lysosomal BMP synthase)
- CASZ1 (castor zinc finger 1)
- TK1 (thymidine kinase 1)
- KIF20A (kinesin family member 20A)
- ADM (adrenomedullin)
- CCNB1 (cyclin B1)
- TMEM248 (transmembrane protein 248)
- MALRD1 (MAM and LDL receptor class A domain containing 1)
- PLK1 (polo like kinase 1)
- NARF (nuclear prelamin A recognition factor)
- ZNF594 (zinc finger protein 594)
- PLIN2 (perilipin 2)
- TMEM70 (transmembrane protein 70)
- SH3BP4 (SH3 domain binding protein 4)
- AURKB (aurora kinase B)
- PPIE (peptidylprolyl isomerase E)
- ENC1 (ectodermal-neural cortex 1)
- DONSON (DNA replication fork stabilization factor DONSON)
- DKK1 (dickkopf Wnt signaling pathway inhibitor 1)
- SAMTOR (S-adenosylmethionine sensor upstream of mTORC1)
- CLSTN3 (calsyntenin 3)
- CCDC138 (coiled-coil domain containing 138)
- NDUFAB1 (NADH:ubiquinone oxidoreductase subunit AB1)
- TOP2A (DNA topoisomerase II alpha)
- CLN3 (CLN3 lysosomal/endosomal transmembrane protein, battenin)
- ARHGEF26 (Rho guanine nucleotide exchange factor 26)
- ATL1 (atlastin GTPase 1)
- DCBLD1 (discoidin, CUB and LCCL domain containing 1)
- ZNHIT2 (zinc finger HIT-type containing 2)
- CREBZF (CREB/ATF bZIP transcription factor)
- NSUN3 (NOP2/Sun RNA methyltransferase 3)
- ALKBH7 (alkB homolog 7, RNA demethylase)
- AURKA (aurora kinase A)
- C6orf136 (chromosome 6 open reading frame 136)

Gene set: Aripiprazole
A quinolone that has formula C23H27Cl2N3O2. (Chemical Entities of Biological Interest Ontology, CHEBI_31236)
Link: https://pubchem.ncbi.nlm.nih.gov/compound/60795
